Set: BRD-A24054354_-666_A549_24.0_h_10.0_um
Species: Homo sapiens
Database: Harmonizome dataset LINCS L1000 CMAP Signatures of Differentially Expressed Genes for Small Molecules
Set type: small molecule perturbation
Association: gene-small molecule associations by differential expression of gene following small molecule perturbation
Measurement: gene expression by L1000 assay

Increased expression (86):
ASNS RND3 EPRS1 DHRS7 EMP1 TLE1 GFPT1 CDKN1A ATF3 AMOTL2 CCL20 PHGDH MT1HL1 MT2A XBP1 HLA-B PLCB1 KYNU PUM3 IL1A CSDE1 SARS1 CBS TNIP1 LARP6
MGLL HLA-E WARS1 PSAT1 RGS5 YARS1 GADD45A SHMT2 FOSB MCL1 DUSP6 RGCC MT1F CSRP1 SLC7A11 IGL MT1X PCK2 SERPINB2 DDIT4 MT1E FOSL1 AP2B1 STK38L STC2
TSC22D3 IARS1 TAF1D SNHG32 HERPUD1 VEGFA 1060P11.3 FHL2 ATF4 STX1A GADD45B MT1G NFIL3 RELB LIMA1 GABPB1 RDX IFNAR1 DDX10 PYCR1 SERPINE1 SYNJ2 MAP1B CD93 ADGRG6
INHBA VWF AARS1 DEPP1 GBP1 KTN1 ZFAND1 EXT1 RIPK2 STAT1 GUSBP11

Decreased expression (58):
DHCR24, PCNA, EDNRB, CCND3, TSPAN8, CEMIP2, IL1R2, CALM1, CPVL, PHACTR2, FOLR1, TGFBR2, PRKCQ, SLPI, HSPA8, LBH, CRYZ, IMPA2, TCTN1, PTPRN2, RBP1, MAF, PI3, ADD3, CDKN2A,
CDK1, SKP2, CYP4B1, RPS11, HES1, MCM5, GINS2, TCN1, AQP1, CRIP1, NTS, SLC46A3, RARRES1, ZBTB20, KIF14, AMACR, HSD17B11, SLC27A2, CDC42EP4, PDK4, INTS3, HPGD, FBXO9, HMGB3, TUBB4B,
NPY, RRM2, TOX3, RPA3, CDC25A, CCNF, VAV3, HOXC6
